Gene list: OTS514_SNU-1
Species: Homo sapiens
Database: Harmonizome dataset Tahoe Therapeutics Tahoe 100M Perturbation Atlas
Description: OTS514 perturbation in SNU-1 cell line (Tahoe Therapeutics)
Set type: drug perturbation
Association: gene-drug perturbation associations by differential expression of gene following drug perturbation
Measurement: gene expression by RNA-seq

Increased expression (100):
EEF1G, EGFR, HDAC9, PKM, PDGFC, SLC38A2, EML4, ANKRD17, TSC22D1, NCEH1, CCNL1, HSP90AA1, SSBP2, TACC2, WAC, CITED2, APLP2, EEF2, TMEM65, SRRM2, PDE4D, NCKAP1, RPL23, TSC22D2, ZNF644,
CDC73, WNK1, ARID1A, POTEF, JMJD1C, ARIH1, ZZZ3, N4BP2L2, NUFIP2, CNOT1, VTI1A, RPL9, EPC2, MAST2, SLC39A9, FXR1, CREBBP, PDLIM5, UBR3, PUM1, ADAM9, SRGAP1, IGF2, KDM6A, MARK3,
HNRNPC, TIAM2, OGT, SON, FAT1, ZFAND3, CLTC, PABPC1, UBAP2, BRD2, ZNF207, FNDC3B, FAM193A, INO80, LENG8, TEAD1, HERC4, MKLN1, VMP1, KMT2E, SFPQ, MLIP, SMG1, TENT2, PFN1,
ATP6V1H, UQCC1, ZMYM4, ARFGEF1, RBM33, RNASE12, PPP6R3, KMT2C, FNIP1, MBD5, NRIP1, ABCA5, PTGES2, EXT1, LYST, FARS2, ARL15, SGMS2, CREB5, PHC3, EGR1, BMPR1A, MGAT5, AGO3, USP24

Decreased expression (100):
PTMA, TMSB4X, AHNAK, HSPA5, CALM2, VCL, BMP10, SCD, HSP90B1, INPP4B, EZR, HSP90AB1, CACNB4, STAT1, ITGB1, ADAM10, GAPDH, RPS8, ARL6IP1, TXNRD1, FLNB, S100A6, KPNB1, RBMS3, TNFRSF11B,
TOP2A, MTHFD1L, CCND1, HNRNPU, ARL4C, NAP1L1, MINDY2, HSPD1, EIF2AK2, TPM4, NPM1, SQSTM1, TPT1, SET, YWHAE, SERPINB1, RPL37A, NFIA, MKI67, MXI1, NUCKS1, KDM3A, MATR3, SLC1A3, DLG1,
SMC3, RPL12, KHDRBS1, CPED1, RPS12, NFE2L2, RRBP1, RSL1D1, RPS24, MYL12B, MAP4, HNRNPA2B1, RPLP1, EFNA5, LARS1, S100A10, RPL31, RPL34, LOC112694756, PYGB, CANX, NBEA, HSPA9, DDX17, GNAS,
RPL26, EIF4A2, RPLP0, RPS3, FOXP1, PRKDC, WSB1, DUSP6, CAMTA1, ARHGEF10, TAF1D, ENO1, HDLBP, ENOX1, NPAS2, P4HA1, HNRNPD, DUSP4, MYO5C, EBNA1BP2, HNRNPH1, PJA2, TAOK1, CENPF, NEBL
